A549 G007-LK 100NM 24H
Homo sapiens, Enrichr library Sciplex Drug Perturbation Signatures 2025

Set type: genes differentially expressed after treatment with a drug or compound
Resource: https://jaspar.elixir.no/

Up-regulated or higher (500):
ABHD18, ABR, ACACA, ACLY, ACOD1, ACTN4, ACTR2, ACTR3, ADGRG6, ADISSP, AGFG1, AGR2, AHCYL2, AKR1C2, AKR1C3, ALDH1A1, ALDH3A1, ALKBH1, AMIGO2, ANGEL1, ANKRD27, AOPEP, AP2M1, AP2S1, APLP1,
APLP2, ARFGEF2, ARHGAP29, ARHGAP5, ARNT2, ASAP1, ASPH, ASPM, ASXL2, ATAD2B, ATG7, ATP13A1, ATP2A2, ATP2C1, ATP5F1C, ATP5F1E, ATP8B1, ATP9B, ATRN, ATRX, ATXN7, ATXN7L1, AVPI1, AXL, BAZ1A,
BAZ1B, BAZ2A, BCAR3, BDP1, BICD1, BMAL1, BMAL2, BRCA1, BTBD1, BTN3A3, CALR, CAMK2G, CANX, CASC3, CAV2, CAVIN1, CCDC9, CCND3, CD151, CD46, CD81, CDCA2, CDK13, CENPF, CENPP,
CEP55, CHCHD2, CHCHD6, CIZ1, CLDN2, CLMN, CLTC, CMIP, CNIH1, CNTNAP3, CNTRL, COL4A5, COPB1, COPS3, COX6B1, CPAP, CPNE4, CPSF7, CSRP1, CTPS1, CYP20A1, DAGLB, DBF4B, DCLK2, DDX46,
DDX56, DENND5B, DERL2, DHFR, DIAPH1, DIS3L, DNAJA1, DNAJC1, DNAJC7, DNM2, DSCAM, DTL, DTYMK, DYNC2H1, EBF1, EEF1D, EGFR, EIF2A, EIF3B, EIF3J, EIF4G1, EIF4G3, ELF2, ELOF1, EMC3,
EML4, ENO1, ENTPD4, EPB41L2, EPN2, EPRS1, ERC1, ETF1, EXOC7, EZH2, FAM13B, FAM177A1, FANCA, FANCC, FANCI, FBXL18, FBXO42, FBXW11, FCF1, FCHO2, FKBP10, FKBP3, FLNA, FLNB, FNDC3B,
FTL, FUBP3, G2E3, GANAB, GAPDH, GATA3, GATD1, GCLM, GDE1, GFPT1, GGH, GINS1, GLIS3, GNG12, GNPDA1, GORASP2, GPAA1, GPBP1, GPC6, GPX2, H3-3B, H4C3, HACD2, HCFC1, HDAC4,
HEATR1, HECW1, HELLS, HEXIM1, HIBADH, HIPK2, HJURP, HNRNPA1, HNRNPC, HSD17B12, HSF1, HSP90AB1, IFT88, IGSF11, IKBIP, IMMP2L, INF2, INTS7, INVS, IPMK, IPO9, ITGB1, JAK1, JMJD1C, KCTD1,
KDM2A, KHDRBS1, KIAA0319, KIAA1671, KIF14, KIF20B, KMT2C, KNL1, KPNA2, KRT7, KRT81, LASP1, LDHA, LDLR, LITAF, LMTK2, LPAR1, LPP, LRIF1, LRP8, LRPPRC, LRRC41, LUZP1, MAP3K13, MAPK6,
MAPK8, MARCHF6, MAST2, MASTL, MBTPS1, MCM6, MCM7, MCU, MECP2, MED13, MFGE8, MFSD6, MIA3, MKI67, MLLT3, MMP24, MNAT1, MORC4, MPG, MRTFA, MRTFB, MSH2, MTDH, MTUS1, MUSK,
MYCBP2, MYH9, MYL6, MYO9B, MZT2B, NARS1, NCAPD2, NCAPG, NDFIP1, NEO1, NHSL1, NIPBL, NMT1, NOL8, NPLOC4, NPPC, NQO1, NUP155, NUP160, NUP62, NUP98, OAZ1, ORC4, OSBPL11, PA2G4,
PAPPA, PAQR5, PARK7, PARP1, PARP14, PCDHB16, PDE4D, PDIA6, PDS5A, PEX14, PFN1, PHACTR4, PHB2, PHC3, PHGDH, PHLDB2, PHLPP1, PILRB, PITPNC1, PKM, PLCB4, PLCE1, PLEC, PNISR, PNKD,
POFUT1, POLDIP3, POLN, POLR2A, POTEF, PPCDC, PPIL4, PPM1H, PPP2R1B, PPP2R2A, PPP2R3C, PRC1, PRKAA1, PRKCA, PRKCSH, PRKDC, PRR11, PRRC2C, PRXL2A, PSMD1, PSMD5, PTER, PTGES2, PTMA, PTPN9,
RAB10, RAD52, RAI14, RALGAPA1, RANBP10, RANBP2, RAP1B, RASSF8, RBBP5, RBFOX2, RBL1, RBM26, RBMX, REST, RETREG3, RFWD3, RFX1, RHBDD1, RHOBTB1, RNF10, RNF141, RNF19A, RNGTT, RNPEPL1, RNPS1,
ROBO1, ROCK2, RPH3AL, RPL12, RPL14, RPL18, RPL30, RPL31, RPL39, RPL6, RPL7, RPLP0, RPLP1, RPS14, RPS17, RPS2, RPS29, RPS3, RPS6, RRAS2, RSF1, RSU1, RTN3, RXYLT1, S100A10,
S100A6, SCAF8, SCAPER, SCD5, SCOC, SDC1, SDF4, SEMA4B, SENP6, SERPINE2, SETD2, SETX, SF3B2, SHOC2, SKIC3, SLC22A23, SLC35F3, SLC7A5, SLIT3, SLTM, SMARCA1, SMG1, SMG5, SMU1, SNX29,
SNX6, SNX8, SOCS4, SOX6, SPATS2L, SPIDR, SPINT2, SPTBN1, SRPK1, SSRP1, STAU1, STEAP3, STIL, STK24, STRN3, STT3A, SUZ12, SYNGR2, TAF1, TAF1D, TANGO6, TBC1D4, TEAD1, TFAP2A, TGIF1,
TIMELESS, TJP1, TM4SF4, TMBIM6, TMEM135, TMEM147, TMEM63A, TMPO, TMSB10, TMX1, TNFRSF10D, TOMM70, TOP2A, TOP6BL, TPM3, TPX2, TRIM37, TSC2, TTC17, TTC28, TTC7A, TTLL10, TTYH3, TUFM, TULP3,
TWSG1, TYW1, UACA, UBA2, UBAP2, UBB, UBE2B, UBE2H, UBE2L3, UBE2R2, UBE2S, UBTF, UCK2, ULK4, UQCRH, UROS, USP3, USP32, USP6NL, UTP20, UXS1, VCP, VDAC1, VEZT, VIM,
VPS35, VPS53, VPS72, VTA1, WAPL, WASHC5, WDFY1, WDR43, WDR7, WWP2, XPO1, YME1L1, YWHAE, ZDHHC13, ZDHHC14, ZDHHC5, ZFAND3, ZMAT4, ZNF146, ZNF367, ZNF398, ZNF611, ZNF708, ZRANB3, ZSWIM6

Down-regulated or lower (500):
CBX5, SEC22A, TRIM28, ANKRD17, HERC4, C5, THRB, DAPK1, PUM2, ALG8, SLC39A14, HNRNPF, ZMYM2, RPS8, SETD5, FGA, MCM9, NUDCD3, PTPRJ, GON4L, AUTS2, SPAG9, PIP5K1A, SOX4, IMMT,
EDN1, NR6A1, CHN1, SUPT3H, TACC2, GOLGA4, LMNA, USO1, IWS1, EIF4G2, PLEKHA1, PTPRM, NFAT5, NRP1, SLC16A4, PM20D1, PCYOX1, DENND1A, KIAA1958, TAX1BP1, GOT2, SFT2D2, AVL9, RAD51B, ANXA1,
SCMH1, FGG, TCF12, EHMT1, ATXN1, CDC42BPA, SNRPB, LARP1, CD44, EHBP1, MYO10, LLGL2, ESYT2, VPS13D, ANKFY1, RAPGEF2, CYP24A1, BRD2, NT5C2, LNX1, PRKCE, TNS3, SAV1, CAMK2D, SYMPK,
MDM2, HM13, TRIP11, TACC1, N4BP2L2, EVA1C, PPM1B, RALGAPA2, KHDC4, LRP1B, KLF3, MGLL, NINL, KANSL1, LYPLA1, SPAG16, SND1, NSD2, SPATS2, SMG9, AP1G1, NAMPT, CCNK, TULP4, TPCN1,
PARP4, AGO3, HGSNAT, SSR1, COX7C, RAB11FIP3, APTX, FGD4, CLU, SPOP, MYO1E, EFTUD2, EXOC6B, SPPL2A, FHIT, CACNA1D, LGALS12, PROC, SINHCAF, NR2C2, PPFIBP1, HLTF, ABL2, FBXW2, CERS6,
PALS2, P4HB, FBXL4, SNRPD2, PLD3, PRPF8, TM4SF20, LIMCH1, PFKFB3, PTPRG, PSME4, CLSTN1, SLC39A11, ANXA4, BABAM2, FRMD4A, ITSN2, HNF1A, NFIA, NPRL3, ORAI2, MYO5A, TBL1X, CNTNAP3B, ABCC2,
ARHGAP26, ARHGEF28, TMTC2, NAA15, HDGF, SHC1, GRB10, TNRC18, PITRM1, COX8A, ZKSCAN1, SMIM44, SYT17, SLC7A11, ARL15, MTIF2, SEPTIN11, MED13L, HADHA, INPP4B, PITPNA, NR3C1, SREBF2, VMP1, TXNRD1,
LARP4B, RC3H1, ITGB4, ATP1B1, PACS1, ZNF518A, PCCA, ARFGEF3, AK8, ITFG1, MARK3, FAM193A, PPP6R3, KIF13A, MUC5B, ELL2, POLR1A, PLCB1, ST6GAL2, GLG1, SETBP1, PRPF40B, TGFBR2, VSIG10, WAC,
RAB3GAP1, FBXL20, TP53BP1, ELMO1, RABGAP1, COP1, TAOK3, RBPMS, RASEF, PIKFYVE, MEF2A, PABPC1, TMOD3, CDKL5, UGGT1, ARHGEF3, ATE1, ZNF532, SPIRE1, VPS13A, USP36, ZNF609, ATL2, ARFGAP3, LAPTM4B,
PPP4R1, SQSTM1, GPCPD1, KRCC1, GOLM2, RPL13A, YIPF4, PTGR1, MYADM, RBM39, CLIP1, ABCC3, LPGAT1, RB1CC1, TPM1, UBE2K, PLPP1, WIPI2, MYOF, TCF25, SCD, VPS13B, EIF2AK1, RAB27B, GNB5,
DIAPH2, FOXP1, CNNM2, SUMF1, MYO9A, FER, FGFR1, CA12, CAMKMT, DNAAF9, PDE8A, CRK, ITGA2, EXT1, OXA1L, NCOA6, KCNT2, CUL3, TMEM178B, ENOSF1, NCOA3, SMAD6, RARS1, TBC1D17, FKBP2,
ENOX2, CCDC91, CLIP2, NEDD4, SERPINE1, BICC1, MAPK1, ALDH7A1, GATAD2B, CLASP1, USP34, RILPL2, KPNA6, PARD3B, ATP2B1, FRMD3, SEC31A, GRK5, ARPP19, PUM1, KMT2E, TKT, PDE3A, TANC2, LRMDA,
ETV6, TFPI, UBR5, BTBD9, RILPL1, DGKH, LRP5, DICER1, RABGAP1L, HSPBP1, GALNT11, UGDH, DOCK5, KIFC3, SHANK2, ZNF496, SLC2A3, SEZ6L2, DIP2B, SLC3A2, MICAL2, SLC25A13, NFATC3, ACAP2, LTBP1,
TMCC1, MMS22L, ANKRD13C, CENPB, PTBP2, EPS15, CDK8, LRRK1, ACTG1, GOLPH3, FAM222B, SLC25A21, THSD4, MAP3K21, CNOT4, EXOC2, RNF13, BOD1L1, RORA, APP, CUEDC1, STIM1, SLC38A7, MFF, PDE7B,
POM121, KLF7, CHD9, PTPRK, IGFBP4, KYNU, ZBTB20, SLC4A7, CUL1, SNX25, SRGAP1, TANC1, USP25, RICTOR, SMYD3, CUX1, TAOK1, USP53, ADAM10, KLHL23, HERC1, RNF130, ANKLE2, PCBD2, SLC17A5,
ABL1, HIF1A, PBX1, NCKAP5, RAPGEF1, SLC25A12, BAIAP2L1, SYT1, ARIH1, CNTN1, FLVCR1, CP, GABRB3, CSTPP1, PCDH9, SPAG1, KIDINS220, SF3B1, FBXO28, NUMBL, HIP1, RTN4, TIAL1, PER2, HACD3,
ZFYVE16, ARHGAP32, ELF3, AP3D1, MTHFD1L, SERINC1, SLC2A13, COG5, TBC1D8, NUP214, THADA, R3HDM1, MAP2K4, INAVA, WWTR1, TBL1XR1, LSM14A, GULP1, ARMH3, TSG101, NF1, NCOR2, USP15, EPAS1, TPT1,
RPAP2, NT5C3A, ERC2, NCEH1, DARS2, MSI2, PHACTR2, MYO1D, SERPINA2, MBNL1, NUAK1, GCLC, BCAS3, BTBD7, EPB41, MAML3, RBM47, EXOC4, DSTN, WWOX, CDH17, URI1, HORMAD1, CLCN3, PRKAR2A,
EPS8L2, COA1, OGT, POLR1B, LARGE1, RNF213, SP3, SIN3A, TFCP2, PPP2R2D, TNRC6B, BMPR1B, TRAF3, KCMF1, RNASE3, HNRNPD, BPTF, NBEAL1, GAB2, IQGAP1, SERINC5, ADAMTS10, RPL8, UBXN7, USP22,
RAI1, ADCY9, VPS26C, RRBP1, RPS27A, NR4A1, KLHL5, TPD52, NCOR1, NGLY1, ITGA3, OSGIN2, FGD6, PTP4A2, TTC13, PEAK1, ASH1L, UBASH3B, ZSWIM7, IDH1, KTN1, INTS8, TMEM117, ATOSA, THOC2
